Organism: Homo sapiens
Source: Harmonizome dataset NIBR DRUG-seq U2OS MoA Box Gene Expression Profiles
Set type: drug perturbation
Association: gene-drug perturbation associations by differential expression of gene following drug perturbation
Measurement: gene expression by RNA-seq

Increased expression (3):
HSPA1A, TUBB, OAZ1

Set: AB-34-DD27_1uM
Dose=1uM, 3-Hydroxyflavone, DNA binder;Drugs Acting on Beta-Amyloid targeting CYP1A1, HSD17B7, HSD17B10, HSD17B2, HSD17B8, HSD17B6, HSD17B12, HSD17B11, HSD17B14, HSD17B13 (Novartis, 11349)
Link: https://pubchem.ncbi.nlm.nih.gov/compound/11349
